BRD-K03557653_-666_HT29_6.0_h_10.0_um
Homo sapiens, Harmonizome dataset LINCS L1000 CMAP Signatures of Differentially Expressed Genes for Small Molecules

Set type: small molecule perturbation
Association: gene-small molecule associations by differential expression of gene following small molecule perturbation
Measurement: gene expression by L1000 assay

Increased expression (39):
- 1060P11.3
- ABCB6 (ATP binding cassette subfamily B member 6 (LAN blood group))
- ABCC1 (ATP binding cassette subfamily C member 1 (ABCC1 blood group))
- AKR1B10 (aldo-keto reductase family 1 member B10)
- AKR1C1 (aldo-keto reductase family 1 member C1)
- AKR1C2 (aldo-keto reductase family 1 member C2)
- BAG3 (BAG cochaperone 3)
- CCDC47 (coiled-coil domain containing 47)
- CD93 (CD93 molecule)
- CEBPD (CCAAT enhancer binding protein delta)
- CIAPIN1 (cytokine induced apoptosis inhibitor 1)
- CLDN3 (claudin 3)
- CYP1B1 (cytochrome P450 family 1 subfamily B member 1)
- DNAJB1 (DnaJ heat shock protein family (Hsp40) member B1)
- FGG (fibrinogen gamma chain)
- G6PD (glucose-6-phosphate dehydrogenase)
- GCLM (glutamate-cysteine ligase modifier subunit)
- HLA-DQA1 (major histocompatibility complex, class II, DQ alpha 1)
- HMOX1 (heme oxygenase 1)
- HSPA1A (heat shock protein family A (Hsp70) member 1A)
- HSPA6 (heat shock protein family A (Hsp70) member 6)
- HSPE1 (heat shock protein family E (Hsp10) member 1)
- HSPH1 (heat shock protein family H (Hsp110) member 1)
- HTATIP2 (HIV-1 Tat interactive protein 2)
- IFI30 (IFI30 lysosomal thiol reductase)
- MCAM (melanoma cell adhesion molecule)
- MMP12 (matrix metallopeptidase 12)
- NNMT (nicotinamide N-methyltransferase)
- NPTX2 (neuronal pentraxin 2)
- PLOD2 (procollagen-lysine,2-oxoglutarate 5-dioxygenase 2)
- PNKP (polynucleotide kinase 3'-phosphatase)
- POPDC3 (popeye domain cAMP effector 3)
- RFX5 (regulatory factor X5)
- RUFY3 (RUN and FYVE domain containing 3)
- SQSTM1 (sequestosome 1)
- STEAP1 (STEAP family member 1)
- TXNRD1 (thioredoxin reductase 1)
- UCHL1 (ubiquitin C-terminal hydrolase L1)
- UGDH (UDP-glucose 6-dehydrogenase)

Decreased expression (49):
FABP4 PHLDA1 SLC24A3 PTX3 ADD3 MS4A3 CETN2 CAMK2N1 PIH1D1 S100P ARHGDIB RGS2 GATA2 SPARC KRT5 GREM1 AQP1 PCP4 CXCL8 TIPARP BMP4 TCN1 DACH1 RHOBTB3 NREP
CTSH SOX4 HPGD NIBAN1 AKR7A2 SFRP1 XPNPEP1 MGST3 CXCR4 IL17RB STIMATE OLFML3 PTGS2 OSR2 VTCN1 ACTG2 DKK1 OLFM4 FST BCHE TFPI2 CDKN2C CDKN1C RBP1
